Organism: Homo sapiens
Source: Harmonizome dataset LINCS L1000 CMAP Signatures of Differentially Expressed Genes for Small Molecules
Set type: small molecule perturbation
Association: gene-small molecule associations by differential expression of gene following small molecule perturbation
Measurement: gene expression by L1000 assay

Increased expression (351):
ADIPOQ, GUK1, LRBA, LCN2, PLVAP, STK10, CD9, TMBIM6, IFITM2, CASP2, GLT8D2, NR4A2, STC1, TPP1, IGF1, SULT1C2, CTSK, CD47, FABP4, EMP1, PLTP, SNHG32, RGS16, GNL3L, THBS2,
EIF2S3, GPM6A, NDUFB2, ACKR3, FGFR2, CTTN, NYNRIN, TMEM14B, PRSS21, COL2A1, LRRC15, CAPG, RUNX1T1, GPNMB, NQO2, HNRNPL, APLP2, BHMT2, AOX1, QPRT, EPAS1, CPE, TF, SELENOP, MME,
ACOT7, CBS, PLAU, IGFBP5, FRY, CKB, CAT, NPTX2, IL1B, IRF6, CXCL10, HLA-DMA, FAM162A, AAMDC, FAP, TSPAN31, ADD3, COL1A2, GPX1, ANPEP, HLA-DQA1, JAM2, SMARCA4, SSR3, HGF,
GSN, LAMP2, TUSC3, SERPINA5, RGS10, NGRN, LAGE3, A2M, TTC3, CDKN1C, PODXL, RNF130, CCL4, BBLN, TIAM1, COL11A1, F13A1, SCNN1A, CXCL9, PSMB9, PXDN, NMU, PTN, PAK6, SPINT1,
PAK1, ZNF91, UQCR11, TDO2, ATP6AP1, IFI30, FST, SPON1, BEX1, THY1, DSP, CTBS, ADAM12, STAP2, PPT1, ITM2A, MCF2L, SERPINE1, RAB31, AIF1, IFIT1, P4HA1, FOSB, SERPINA3, PTGS1,
FXYD6, PARP8, PTGER3, PDE1A, HLA-B, SPON2, ERBB4, EGFR, FBLN5, VDAC1, COLEC12, VWA8, IL7R, VNN1, CTSZ, DEPTOR, LAMP1, GLUL, APOC2, PRDX4, EGFL6, H1-2, KDM4B, PROS1, EGR3,
WLS, ATRAID, WIF1, PCK1, ITGA4, OBSL1, ST6GALNAC2, KCNMA1, CLU, PPP1R3C, MFAP5, UQCRQ, FMO2, PDE2A, TMEM176A, SDC2, VWA5A, EVI2A, FOXF1, XIST, ENPP2, GM2A, ORM1, PRKAR2B, COX7C,
EIF5A, TSPAN13, CD52, SLPI, ATF3, PAM, LSR, HLA-DPB1, MCUR1, SULF1, C1orf54, CAMK2N1, LGALS3BP, CTSC, DKK3, LHFPL6, SMYD3, MEIS1, SERPINA1, CCL5, ECM1, TWIST1, PSPH, TYROBP, IGFBP2,
TMEM259, SERPINF1, SPARCL1, ANGPTL2, RAMP1, TRH, CFI, RBP1, MAN2B2, NDUFA7, HLA-DQB1, ADH1B, SORT1, GPX3, DDR2, MAN1A1, TMEM47, CHI3L1, LY96, ATP2B4, BLNK, MMP9, LRRC17, PLAT, ASPN,
WFDC2, ALDH5A1, FGL2, TFPI, FCGR1BP, IL13RA2, SLC38A1, IL1R1, MOXD1, REEP5, RGCC, RBP4, MXRA7, FTH1, FAM8A1, CXCL3, DDOST, IFITM1, LAMP3, CSRP2, CD74, STT3A, ADIRF, COL3A1, SERPING1,
PLIN1, TSPAN7, IGLL1, BCHE, COL6A1, CTSB, MSLN, IFITM3, C3, PERP, GNG10, SOCS2, CXADR, RSAD2, HSP90B1, SFRP4, PECAM1, AMFR, PDZD2, SLC35A3, MXRA5, COG5, ASAH1, SLC39A4, MYCN,
CCN1, IGFBP7, TBC1D9B, CILP, APOBEC3G, PDGFRA, EPCAM, IDO1, ISYNA1, OLR1, PDIA5, CPVL, ALDH1A3, F3, SCD5, PFN2, BAG2, LYN, EGR1, CYBRD1, BSG, LDB2, PRKCI, ST18, SOX17,
CALD1, LOX, RGS5, ISG15, PEG3, SOD2, SSR4, CADM1, IFI6, FBLN1, ASS1, ATP6V0E2, DNASE2, TMSB15A, SPRY1, MEIS2, HEG1, EXPH5, TIMP3, NDUFS7, PDE4DIP, TMOD1, MEF2C, FN1, CCL20,
RARRES2, NR4A1, GPC3, FOLR1, ECM2, AP3S1, MN1, CFB, EGR2, EFEMP1, GPR37, PRDX2, LTBP1, 1060P11.3, TMEM176B, CCL8, SCPEP1, CHRDL1, GUCY1B1, MAOA, C2CD2L, BAX, CDC42, SEL1L3, AQP1,
G0S2

Decreased expression (205):
CAB39, NOL11, IER5, MAGEA6, FBL, PTEN, TOB1, PRKCA, CCNA2, DKK1, HSPH1, SLC38A2, TIMM9, SLC22A3, MYBPC1, ALDH3A1, MYO10, KIF14, NUP88, MRPS12, CXCL14, CDC20, CYP1B1, CRK, PDE4B,
TRAPPC3, TGFBR2, ILF3, CALML5, CSE1L, TACC2, AQP3, PLK1, VCAN, HMGCS1, MB, NOP56, HPGD, BUB1, CEBPZ, HOPX, SEC24B, GSPT2, RAB14, MYO1E, MAGEA3, TXLNA, MALL, PLIN2, S100P,
CA12, LY6D, KAZN, CASP7, RAE1, SNRPD1, BASP1, MMP7, TM4SF1, CTBP2, TFF1, CLTC, HSPA1A, HMOX1, ARHGEF3, GLOD4, CEP15, NOP16, CXCL5, LRP4, BLMH, ATP1B1, ZHX2, IGF1R, LSM5,
NFIB, NUP98, GAREM1, RRS1, SIK1, TSPYL5, CDKN1A, NUP85, ZDHHC6, TUBB3, ADGRG2, NFKBIA, CFLAR, DNAJB1, TBC1D4, KRT7, POLG2, KRT6B, CANT1, USP22, TYMS, PRUNE2, FABP5, TUBB4B, SERPINB4,
YBX3, NUP62, CDC25B, MARCKS, SMAD3, CSGALNACT1, MYC, PPFIBP2, VAPA, KRT10, RNPS1, SMAD1, AKR1B10, OPN3, KRT14, FASTKD5, H2AX, MYBL1, EAPP, RNF111, PCNA, AMD1, SGK1, CCNB2, STOM,
XBP1, PEG10, CDKN1B, DDX52, SLC1A4, POP4, RPL36AL, BTG1, MCM10, CEACAM6, IMPA2, NRIP1, SACS, UBE2C, LTF, CA2, SNRPB, ESF1, ADGRG6, MED1, SRGN, MARCKSL1, COG2, HSPA8, GPX2,
CDC42EP4, TLE1, TFAP2C, GEMIN4, CDK1, TSKU, TOP2A, GRWD1, DDIT4, LASP1, BAG3, MKNK2, PTP4A1, DUSP4, TOB2, TBL1X, YTHDF1, PIP4K2B, SUV39H1, RET, POLE2, AURKA, IGFBP4, MTUS1, SERPINB3,
RAB4A, TRIM16, RGS2, YWHAE, PTX3, MRPS30, THUMPD1, HSPA2, RBM38, MBNL1, ATMIN, SFN, PPP3CA, RRAS2, DUSP5, MELK, TMX4, JMJD6, DNAJA1, HOXA5, PWP1, PUF60, KLF10, CEACAM5, ID2,
KEAP1, MAP2K3, SESN1, IRS2, MRPS2

Gene set: BRD-K79090631_CGP-60474_A549_24_h_3.33_um
